Gene set: Carbidopa (monohydrate)_NCI-H1573
Species: Homo sapiens
Database: Harmonizome dataset Tahoe Therapeutics Tahoe 100M Perturbation Atlas
Description: Carbidopa (monohydrate) perturbation in NCI-H1573 cell line (Tahoe Therapeutics)
Set type: drug perturbation
Association: gene-drug perturbation associations by differential expression of gene following drug perturbation
Measurement: gene expression by RNA-seq

Increased expression (100):
ERO1A, PHLDA1, FAM13A, NAMPT, GRAMD1B, HSP90B1, NDRG1, CYP24A1, ELL2, GBE1, NGLY1, CES1, MT2A, ARRDC3, KMT2E, SMAD3, SEMA4B, RBPJ, RUNX1, GSK3B, FNDC3B, TSC22D2, DDX17, ZNF292, FHIP1A,
DTNA, PDE8A, HELZ, UBA6, ADAM17, CSNK1A1, TMEM165, P4HA1, KCMF1, RNMT, KDM6A, AGO2, ANKRD12, ARID2, RNF145, NFKB1, CDCP1, POFUT4, SPAG9, KDM2A, ADAM9, CAPZA2, CEMIP, NFKBIA, STC1,
HIVEP2, KTN1, NAP1L1, HILPDA, SLTM, CCNL1, OGA, ZFR, TBK1, UBE2O, SLC6A6, IFNAR2, PHC3, YEATS2, GPAT3, GPRC5A, LPCAT2, CUL4A, CD46, MT1X, CPE, RNF24, BRWD3, SLC25A37, UBE2D3,
USP34, MSN, ZNF654, SUCO, ARID4B, GPHN, GPC6, PYGL, PITPNC1, CYLD, MIDEAS, ATP13A3, CUL3, NUP58, XPO1, ZNF638, NDUFV2, SLC11A2, SLC35F5, SHB, KDM7A, MATR3, PTPRJ, ANKRD37, RNF149

Decreased expression (100):
EGFR, TMSB10, LMO7, CD55, ACTG1, ASPH, PTPRM, LAMC2, PATJ, SCEL, PHLDB2, SHANK2, DSPP, HDLBP, ANXA2, AHNAK, FTL, LAMA4, TXNRD1, TPT1, EGR1, MAML3, KRT18, PDLIM5, S100A10,
MYL12A, PTMA, THSD4, OSMR, LDHA, LPP, CST3, KRT7, CEACAM5, SRGAP1, LGALS12, GAPDH, MYO1D, H1-0, CUX1, TES, CAV1, DOCK5, LAMB3, LRRFIP1, CCND1, EIF1, TMTC2, ARHGAP32, EXT1,
RAB27B, AGAP1, RPL35A, VCL, RAB10, EHBP1, MCU, FLNB, RIMS2, RPL31, S100P, RAPGEF2, KRT8, RABGAP1L, CEACAM6, MYOF, SPIRE1, MYO1E, TNS3, EZR, SLC38A2, NABP1, EMP1, S100A11, SH3D19,
SEC31A, IGFBP3, EFNA5, AKAP13, GFPT1, CDC42BPA, PPP3CA, TPM4, ANKHD1, CTBP2, B2M, TTC3, EIF4G3, SLC20A2, GM2A, ENO1, MGAT4C, HLA-B, MCL1, DSG2, BZW1, STAU2, GOLGB1, RPL34, CAMK2D
